Organism: Homo sapiens
Source: Harmonizome dataset Carcinogenome Chemical Perturbation Carcinogenicity Signatures
Set type: small molecule perturbation
Association: gene-small molecule perturbation associations by differential expression of gene following small molecule perturbation
Measurement: gene expression by L1000 assay

Increased expression (44):
- RRAGA (Ras related GTP binding A)
- MLLT11 (MLLT11 transcription factor 7 cofactor)
- GSTZ1 (glutathione S-transferase zeta 1)
- INPP4B (inositol polyphosphate-4-phosphatase type II B)
- MAMLD1 (mastermind like domain containing 1)
- NOTCH1 (notch receptor 1)
- STIMATE (STIM activating enhancer)
- UBQLN2 (ubiquilin 2)
- MOK (MOK protein kinase)
- SLC27A3 (solute carrier family 27 member 3)
- EGF (epidermal growth factor)
- TXNL4B (thioredoxin like 4B)
- HOXA10 (homeobox A10)
- IKZF1 (IKAROS family zinc finger 1)
- ARL4C (ARF like GTPase 4C)
- HLA-DRA (major histocompatibility complex, class II, DR alpha)
- GPER1 (G protein-coupled estrogen receptor 1)
- KCNK1 (potassium two pore domain channel subfamily K member 1)
- TBPL1 (TATA-box binding protein like 1)
- CYCS (cytochrome c, somatic)
- TIAM1 (TIAM Rac1 associated GEF 1)
- CCNA1 (cyclin A1)
- SMARCD2 (SWI/SNF related BAF chromatin remodeling complex subunit D2)
- STK10 (serine/threonine kinase 10)
- LRRC42 (leucine rich repeat containing 42)
- ZNF589 (zinc finger protein 589)
- VGLL4 (vestigial like family member 4)
- LPAR2 (lysophosphatidic acid receptor 2)
- MORC3 (MORC family CW-type zinc finger 3)
- RRS1 (regulator of ribosome synthesis 1)
- LUC7L (LUC7 like)
- OSR2 (odd-skipped related transciption factor 2)
- KIF5C (kinesin family member 5C)
- ZFAND3 (zinc finger AN1-type containing 3)
- ENPP2 (ectonucleotide pyrophosphatase/phosphodiesterase 2)
- AMMECR1 (AMMECR nuclear protein 1)
- PANX1 (pannexin 1)
- CREB1 (cAMP responsive element binding protein 1)
- BTG3 (BTG anti-proliferation factor 3)
- CEP57 (centrosomal protein 57)
- PHLDA2 (pleckstrin homology like domain family A member 2)
- ACAP2 (ArfGAP with coiled-coil, ankyrin repeat and PH domains 2)
- ZNF232 (zinc finger protein 232)
- NOD2 (nucleotide binding oligomerization domain containing 2)

Decreased expression (68):
- CCNB2 (cyclin B2)
- ST6GALNAC2 (ST6 N-acetylgalactosaminide alpha-2,6-sialyltransferase 2)
- OXA1L (OXA1L mitochondrial inner membrane insertase)
- MRPS2 (mitochondrial ribosomal protein S2)
- DNAJB1 (DnaJ heat shock protein family (Hsp40) member B1)
- CHMP4B (charged multivesicular body protein 4B)
- LDHD (lactate dehydrogenase D)
- IARS2 (isoleucyl-tRNA synthetase 2, mitochondrial)
- DNTTIP2 (deoxynucleotidyltransferase terminal interacting protein 2)
- HERPUD1 (homocysteine inducible ER protein with ubiquitin like domain 1)
- TIMM9 (translocase of inner mitochondrial membrane 9)
- AKAP8 (A-kinase anchoring protein 8)
- GNAS (GNAS complex locus)
- HMGCS1 (3-hydroxy-3-methylglutaryl-CoA synthase 1)
- SLC35F2 (solute carrier family 35 member F2)
- FGFR4 (fibroblast growth factor receptor 4)
- OSMR (oncostatin M receptor)
- ACAA1 (acetyl-CoA acyltransferase 1)
- COPS7A (COP9 signalosome subunit 7A)
- SLC2A6 (solute carrier family 2 member 6)
- FLRT3 (fibronectin leucine rich transmembrane protein 3)
- ERBB2 (erb-b2 receptor tyrosine kinase 2)
- MAGI1 (membrane associated guanylate kinase, WW and PDZ domain containing 1)
- TRADD (TNFRSF1A associated via death domain)
- PRPF4 (pre-mRNA splicing tri-snRNP complex factor PRPF4)
- EXOC3 (exocyst complex component 3)
- CDKL2 (cyclin dependent kinase like 2)
- PPP1R26 (protein phosphatase 1 regulatory subunit 26)
- RUVBL2 (RuvB like AAA ATPase 2)
- ENOX1 (ecto-NOX disulfide-thiol exchanger 1)
- CDK17 (cyclin dependent kinase 17)
- FABP5 (fatty acid binding protein 5)
- RBM34 (RNA binding motif protein 34)
- RAB11FIP5 (RAB11 family interacting protein 5)
- YJU2 (YJU2 splicing factor homolog)
- LYPD3 (LY6/PLAUR domain containing 3)
- RPL36AL (ribosomal protein L36a like)
- IFT22 (intraflagellar transport 22)
- TARS2 (threonyl-tRNA synthetase 2, mitochondrial)
- CCR6 (C-C motif chemokine receptor 6)
- AGAP1 (ArfGAP with GTPase domain, ankyrin repeat and PH domain 1)
- SYCP1 (synaptonemal complex protein 1)
- SKIL (SKI like proto-oncogene)
- USP5 (ubiquitin specific peptidase 5)
- HSPA6 (heat shock protein family A (Hsp70) member 6)
- CDH6 (cadherin 6)
- NGLY1 (N-glycanase 1)
- ACTL7B (actin like 7B)
- NPTX2 (neuronal pentraxin 2)
- BRAF (B-Raf proto-oncogene, serine/threonine kinase)
- ST6GALNAC4 (ST6 N-acetylgalactosaminide alpha-2,6-sialyltransferase 4)
- BRINP1 (BMP/retinoic acid inducible neural specific 1)
- CACNA2D2 (calcium voltage-gated channel auxiliary subunit alpha2delta 2)
- KRT33A (keratin 33A)
- MAP3K13 (mitogen-activated protein kinase kinase kinase 13)
- HGSNAT (heparan-alpha-glucosaminide N-acetyltransferase)
- SFTPD (surfactant protein D)
- CTNNAL1 (catenin alpha like 1)
- ELAVL2 (ELAV like RNA binding protein 2)
- ZNF365 (zinc finger protein 365)
- FNDC8 (fibronectin type III domain containing 8)
- PLXNA2 (plexin A2)
- POU2AF1 (POU class 2 homeobox associating factor 1)
- NRIP3 (nuclear receptor interacting protein 3)
- TEX14 (testis expressed 14, intercellular bridge forming factor)
- PYGO1 (pygopus family PHD finger 1)
- HS3ST2 (heparan sulfate-glucosamine 3-sulfotransferase 2)
- CORO2B (coronin 2B)

Set: CRCGN008_HEPG2_24H:N07
pyrazinamide 39.6 um perturbation at 24 h in HEPG2 (Carcinogenome)
